# Cycloheximide-0.25 mg/kg in Water-Rat-Liver-1d

Organism: Rattus norvegicus
Source: Enrichr library DrugMatrix
Set type: genes differentially expressed in rat or human cells and tissues after a compound
Resource: https://ntp.niehs.nih.gov/drugmatrix/

Up-regulated or higher (327):
Abat, Abcc6, Acaa1b, Acaa2, Acadvl, Acox2, Acp2, Actr10, Acy1, Adh1c, Adora3, Adsl, Ahcy, Aifm1, Akr1a1, Alad, Aldh3a2, Amfr, Anapc5, Aox1, Apoa5, Apoe, As3mt, Asgr2, Atg12,
Atp5f1a, Atp5f1c, Atp5f1d, Atp5mc1, Atp5mc2, Atp5mf, Atp5pb, Atp5po, Atraid, Babam2, Bsg, Btf3, C3, C4bpb, Carhsp1, Cct2, Cdipt, Cela1, Ces1e, Chchd3, Chmp5, Chordc1, Chpt1, Churc1, Cib1,
Cideb, Cisd3, Clcc1, Clpp, Clta, Comt, Comtd1, Cope, Cops4, Cops6, Cops9, Coq3, Coq9, Cox7a2l, Cox7b, Cr1l, Cth, Ctsf, Ctsh, Cxcl12, Cyp2a2, Cyp2c22, Cyp2e1, Cyp3a23-3a1, Cyp4f6,
Cyp7a1, Dars1, Dcxr, Ddx24, Depp1, Dhrs11, Diaph1, Dnajc15, Dnajc9, Dnpep, Dpp4, Dus1l, Dync1i2, Dynlt3, Eci3, Edf1, Eef1b2, Eef1g, Eef2, Ei24, Eif2s1, Eif3g, Eif3h, Eif5b-ps1, Enpp3,
Ephx1, Esd, Etfb, F10, Fah, Fahd2a, Fam120a, Fam98a, Fbxo9, Fbxw5, Fcgrt, Fez2, Fh, Fkbp11, Ftcd, G6pc1, Gabarap, Gbe1, Gc, Gcgr, Glrx3, Glul, Gnmt, Gspt1, H1f0,
Haao, Hal, Hexa, Hmgn1, Hnrnpm, Hp, Hsd17b10, Hspe1, Ibsp, Ifrd1, Itih3, Itih4, Kars1, Kgd4, Khk, Kmo, Lage3, Lamtor4, Lcat, Ldha, Lias, Ltap1, Lyplal1, Man2c1, Memo1,
Mfn2, Mgmt, Micos10, Mpnd, Mpst, Mrpl15, Mrpl16, Mrpl27, Mrpl28, Mrpl30, Mrpl41, Mrps14, Mrps16, Mrps23, Mrps28, Mrps33, Mrps35, Mrps7, Mrto4, Msrb1, Mst1, Mtarc2, Mterf4, Nap1l4, Napa,
Naxd, Ndufa3, Ndufa5, Ndufb5, Ndufb7, Ndufs6, Ndufs7, Nedd8, Nfe2l2, Nlgn2, Nme1, Nme2, Nob1, Nomo1, Nop53, Nr1h3, Nrep, Nsun2, Os9, Osgin1, Oxa1l, Pacc1, Pah, Park7, Pbld1,
Pccb, Pdcd2, Perp, Pfdn1, Pfdn5, Pgk1, Phb2, Phlda3, Pklr, Plbd2, Plin3, Pmpca, Pmvk, Pold4, Pon1, Pop5, Popdc2, Ppdpf, Ppp1r3c, Prodh2, Psmb10, Psmb4, Psmb7, Psmc2, Psmd2,
Psmd4, Psme2, Psmg1, Pts, Puf60, Pxmp2, Rack1, Raly, Ran, Rbbp7, Rbis, Rbp1, Reep6, RGD1309362, RGD1561181, RGD1563521, RGD1564906, Rnase4, Rnaset2, Rnf130, Rnf181, Rpl10, Rpl10a, Rpl12, Rpl21,
Rpl23, Rpl29, Rpl32, Rpl35a, Rpl39, Rps10, Rps11, Rps15, Rps17, Rps19, Rps20, Rps3a, Rps5, Rps6, Rps7-ps20, Rps8, Rpsa, Rtcb, Samm50, Sdhb, Selenbp1, Selenoh, Septin9, Serpina3c, Slc22a1,
Slc22a18, Slc22a7, Slc25a10, Slc38a4, Slc39a4, Slco2b1, Snrpel1, Snw1, Son, St3gal6, Stard10, Stmn1, Sulf2, Sult1a1, Sult1e1, Sumo3, Swi5, Tacr1, Tars1, Tbca, Tbce, Tcp1, Tgm2, Timm10, Timm13,
Timm8a1, Tmed9, Tmem150a, Tmem256, Tpt1, Trap1, Tsen34, Tsku, Tspan31, Ttc13, Ttn, Tubb4b, Txndc15, Ube2l6, Ubl4a, Uqcrh, Urah, Urod, Use1, Uxt, Vdac2, Vdac3, Wdr18, Wdr83os, Wsb2,
Zc3h15-ps3, Zfand6

Down-regulated or lower (273):
A2m, Abcb11, Abhd14b, Abhd8, Abi1, Acadl, Acadm, Acat1, Acly, Acox1, Acsl1, Acsl4, Adi1, Auh, Akr1c14, Akr1d1, Alb, Amacr, Ang, Apcs, Apoa1, Apoa2, Apoc1, Arf4, Arf5,
Asic3, Tat, Atp5mc3, Atp6v1a, Avpr1a, Azgp1, Baat, Bckdhb, Bet1, Bri3, Bzw1, C1qa, C1qbp, C4bpa, Ca3, Canx, Cavin3, Ccl6, Cd14, Cd302, Cd74, Cdc50a, Cdh1, Cdo1, Ceacam9,
CES5, Cfi, Cp, Cpb2, Cpq, Cpt1a, Creg1, Creld2, Crem, Ctsc, Cxxc5, Cyb5a, Cycs, Cyp1a2, Cyp2c11, Cyp2c6, Cyp3a18, Ddc, Decr1, Degs1, Dgat2, Dhrs1, Dhtkd1, Dpyd, Dstn,
Dynll1, Ebp, Egln1, Eif2s2, Emc3, Enpep, Enpp2, Erp29, Fabp7, Fads1, Fads2, Fasn, Fbp1, Fetub, Fgb, Fkbp1a, Fmo1, G0s2, Gadd45a, Gclm, Gdi2, Ghdc, Gjb1, Gk, Gnpnat1,
Grpel1, Gsta2, Gstm1, Gsta3, Gstt3, Hacl1, Hadh, Hadhb, Hao2, Herpud1, Hprt1, Hrg, Hsd17b2, HSD3B, Hspa5, Hspa8, Icam1, Idi1, Inmt, Insig2, Isca2, Itm2c, Ivd, Ivns1abp, Jade1, Kat2b,
Katnbl1, Kcna2, Kdelr2, Pnp, Kmt2b, Kynu, Lamp2, Lamtor1, Ldhal1, LOC120101643, LOC685548, Mal2, Manf, Map2k5, Marchf6, Mat1a, Mcee, Mdh2, Me1, Mgat4b, Mgst1, Mpc1, Mrpl9, Mrps5, Msmo1,
Mtch2, Myd88, Ndufb10, Ndufb11, Nedd4, Nfatc4, Nipsnap1, Npc2, Npm1, Nsdhl, Nupr1, Orm1, Otc, P4hb, Pabir1, Papss2, Pck1, Pdia3, Pdia4, Pdia5, Pecr, Pemt, Pfkfb1, Pgam1, Pgap6,
Pgrmc1, Plau, Plg, Plpp3, Polr2i, Ppa1, Ppp1cc, Ppp2r1b, Prdx1, Prdx4, Prkd3, Psma1, Psma6, Psmb3, Psmd11, Pttg1ip, Rab11a, Rarres2, Retsat, RGD1565889, Rheb, Rnf10, Rnf5, Rnls, Rpl18,
Rpl6, Rrp7a, Sar1b, Sc5d, Scp2, Sdc2, Sdf2l1, Selenof, Selenop, Selenow, Serp1, Serpina10, Serpina3m, Serpina3n, Serpind1, Serping1, Serpini2, Shmt2, Slc10a1, Slc25a25, Slc25a30, Slc27a2, Slc2a2, Slc37a4, Slc38a3,
Slc40a1, Slc66a2, Slco1a1, Smim14, Snrnp25, Sod1, Spcs3, Spp2, Srd5a1, Ssr3, Stac3, Stt3b, Sub1, SULT1C1, Thada, Timm23, Tln2, Tmbim6, Tmed2, Tmed7, Tmem176a, Tmem205, Tmem254, Tmem50a, Tmem97,
Tram1, Tspan12, Tst, Txn1, Txnip, Tyrobp, Ube2b, Ugdh, Ugp2, Ugt2b15, Vamp4, Vegfa, Vkorc1, Vps29, Vps51, Vtn, Wbp2, Wfdc2, Yipf5, Yrdc, Zfp36l1, Znrf1
